# STX4

Organism: Homo sapiens
Source: Harmonizome dataset LINCS L1000 CMAP CRISPR Knockout Consensus Signatures
Set type: gene perturbation
Association: gene-gene associations by differential expression of gene A following perturbation of gene B
Measurement: gene expression by L1000 assay

syntaxin 4.  (NCBI Entrez Gene Database, 6810)

Increased expression (250):
GAPDH, IFI44L, TATDN2, ISG15, IFI6, PTK2, MIR22HG, CXCL8, LAMB1, HSPA1A, S100A2, SPINK1, TIMP3, TFPI2, PEG10, SERPINF1, BST2, SERPINB2, FN1, ID1, GUSBP3, NBPF10, CITED2, FSTL1, IFIT1,
LGALS3BP, TNFRSF10B, POLG2, ZNF160, PLAT, BRD2, MX2, IFI27, BHMT2, PROM1, DNMT3A, MKNK2, CLEC3B, AKR1C2, NFKBIE, CCL19, SMURF2, ADGRF5, AKR1B1, RFTN1, WASL, IGF2BP3, MX1, ERBB3, TIMM22,
DKK1, XAF1, AHR, HSPB8, THBS1, CXCL14, SGCE, HEATR1, NVL, EPS8, GALNT14, ASS1, ABCG1, RSRP1, MAB21L1, CXCL13, G0S2, IRAG2, CCNA2, ZNF91, SNAI2, MYLIP, SH3BGRL3, MYO1B, SWAP70,
F2R, SIX1, THBS2, NOTCH2NLA, RGS13, CPM, PLK2, HAUS3, BPIFA1, KLHL24, IFI44, SLC20A1, JMJD6, SOX4, SH3BP4, FGL1, HSPA6, MS4A1, CHIC2, MBL2, GNG11, ECM1, KRT19, JMJD1C, MXRA5,
PLIN2, SPATS2L, UPK1B, PRDX2, FRS2, GOLGA8A, LRRFIP1, ZNF721, CRK, ADIRF, NUAK1, PNN, DDIT3, BHMT, CRABP2, CTSC, PLAAT3, TENT5A, WSB1, ZKSCAN1, ZNF331, KCNJ15, CTSA, FST, ARHGEF40,
WFDC2, RGS16, TOX3, BRD4, IER5, KDM6A, IFIT3, SFRP1, AKR1C1, ARMCX3, BTG1, UBE2G2, RBPJ, ABCA1, OLFML2A, LDHA, KLC1, PFN2, SEPTIN9, CARD10, SPAG9, TPP2, RAB9A, ARL6IP5, BEX1,
VCL, CDV3, PRNP, ADH1B, PLAU, COL16A1, PCOLCE, HABP2, ANXA10, MGP, NPC1, ALB, KLF9, TBL1X, BBX, PELO, SMAD7, KPNB1, SAMD4A, TUBA1A, PLA1A, ST3GAL1, ZNF638, HMOX1, STC1,
SNAPC1, GPR137B, SETD5, PLXNA1, CXCL1, RSRC2, ACKR3, ADAMTS1, ASPN, ZNF44, SCAF11, DST, USP9X, AKR7A2, ID2, GIT2, ZCCHC24, AOX1, ISCU, IL6ST, OAS1, HAL, H2BC5, NFKBIA, ALDH1A3,
NR4A2, CEL, HIP1, LY6E, CCNG2, GADD45A, CD83, ZRSR2, PAX5, STK39, ANXA5, MITF, AMOTL2, C4BPA, PHC2, APOH, LITAF, USP36, SCAF4, SLC6A15, ADCY9, PDIA3, GOLGA8H, RASGRP3, ORC6,
MFAP4, USP3, ZMYND8, DDX60, PIEZO2, TASOR2, DCAF16, DUSP7, SLC39A6, ASAP1, ZNF611, TTN, RARRES2, ZNF654, DNAJA1, AXL, LPP, PLS3, ZCCHC2, GLA, CHD4, CAVIN3, RAB3GAP2, PPP1R1A, CLEC2B

Decreased expression (249):
CTNND1, CASP10, GLOD4, MAP7, CHI3L1, FABP7, LTF, GRIA2, ALCAM, PRUNE2, BHLHE41, CSGALNACT1, DLK1, DHCR24, DIRAS3, MSLN, PUF60, ADI1, HBB, SPON1, PI3, PIP5K1B, AQP3, FGFR3, S100A8,
AMDHD2, FCER1A, KRT15, ID4, TM9SF3, KLK6, WNT5A, HOPX, GPM6A, NEFH, TPD52L1, DPYSL3, TSPAN8, NTRK2, TARP, KLK8, ZFP36L2, NELL2, HEPH, HMGCS2, STEAP1, NEBL, H1-0, H1-10, TPSAB1,
LGR5, DOK5, PCP4, EIF5A, SUB1, IFRD2, LRRN3, MT1M, MAP3K5, SOSTDC1, PCSK1, VSNL1, SLC1A1, CLIC5, PDZK1IP1, PMP2, ARID4A, TIMM9, SYNGR3, FOLR1, HBD, TMPRSS2, MME, SLC1A3, S100A7,
RTN1, DDX11, BIRC5, CLCA1, CIAO3, NEK2, CD38, CHI3L2, SOX9, MIPEP, MANSC1, KLK10, CDS1, AQP4, DYNC1I1, ALDH1A1, USP7, SCN3A, CPA3, PSMB6, PTPRN2, LMO3, SLC22A4, SPOCK2, CEMIP,
ALDH5A1, LYPD1, GFAP, LRIG1, ALOX5, RAG1, ALOX15B, ENO2, MMP12, CCK, GRAMD1C, S100A12, KIFAP3, CLCA2, PLBD1, KLK5, IRF2, PALM, GMPR, SI, LEF1, TCEAL1, NPY, PON2, CDT1,
MYB, CALML5, SLC25A11, SFTPA2, BMP7, QPCT, ALDH3A1, PDE4B, FAM107A, HMBS, LZTFL1, MYBPC1, GAP43, SLPI, AMD1, ME1, RBM38, CDH17, CEP55, PRKCA, COPS3, KRT20, LST1, IL15, ABLIM1,
NDP, KLHDC8A, MBOAT2, IL20RA, CTNNA2, CD9, EFHC2, PRKACA, CRIP2, AGA, H2AX, DHCR7, POF1B, LCN2, OXTR, SMC2, SEC14L2, NIPSNAP2, DYRK4, CLDN8, RNASE2, FHIT, SCARA3, LMNB2, FABP6,
ACE2, NMT2, ADSS2, OPTN, CCR2, DPEP1, PADI2, CIB2, SMOX, SV2A, GALNT3, DUOX2, CLIP3, PDZRN3, AOC1, CYRIA, NDRG4, HYOU1, MFSD6, ALDH3B2, SPOCK1, FAM111A, CDC42EP4, DRC9, LAPTM5,
TAL1, KYAT3, BATF3, TMEM231, CALML3, BBOX1, DEFA5, RCAN1, MALL, POLE2, DCAF8, IL2RG, DAXX, PRSS16, PCSK1N, CD177, TLE4, EIF1AY, SRGN, GABRB1, DSG3, DHRS11, TNFAIP6, WWOX, DEFA6,
KLK7, DLGAP5, SCRG1, ENTPD6, GUCY2C, BAALC, PLSCR4, TNFRSF17, CDH3, ADGRL3, DSG1, FDXR, FGFR1, SKIC8, NRN1, ANXA1, TAF15, SNCA, PRKDC, STAT4, TCEA1, CDHR5, IRF6, NTS

Link: https://ncbi.nlm.nih.gov/gene/6810
